Gene set: CPC008 VCAP 6H-vu0418000-1-10.0
Species: Homo sapiens
Database: Enrichr library LINCS L1000 Chem Pert
Set type: genes differentially expressed after treatment with a drug or compound
Resource: https://clue.io/

Up-regulated or higher (30):
- APOE (apolipoprotein E)
- ARHGAP28 (Rho GTPase activating protein 28)
- BABAM2 (BRISC and BRCA1 A complex member 2)
- BAHD1 (bromo adjacent homology domain containing 1)
- BATF (basic leucine zipper ATF-like transcription factor)
- CA12 (carbonic anhydrase 12)
- CACYBP (calcyclin binding protein)
- CBFA2T2 (CBFA2/RUNX1 partner transcriptional co-repressor 2)
- CDK2 (cyclin dependent kinase 2)
- CFAP45 (cilia and flagella associated protein 45)
- CIZ1 (CDKN1A interacting zinc finger protein 1)
- CLPX (caseinolytic mitochondrial matrix peptidase chaperone subunit X)
- CLTA (clathrin light chain A)
- CMPK1 (cytidine/uridine monophosphate kinase 1)
- CPNE3 (copine 3)
- DCPH1 (damage control phosphatase 1)
- DLGAP1 (DLG associated protein 1)
- DNAJC9 (DnaJ heat shock protein family (Hsp40) member C9)
- DSG2 (desmoglein 2)
- EP400 (E1A binding protein p400)
- EPPK1 (epiplakin 1)
- ETS2 (ETS proto-oncogene 2, transcription factor)
- FUT9 (fucosyltransferase 9)
- GMNN (geminin DNA replication inhibitor)
- IDH2 (isocitrate dehydrogenase (NADP(+)) 2)
- MSH6 (mutS homolog 6)
- NAXD (NAD(P)HX dehydratase)
- NOTCH1 (notch receptor 1)
- PLXND1 (plexin D1)
- RETREG2 (reticulophagy regulator family member 2)

Down-regulated or lower (8):
CTSS, BRD4, TBC1D1, ACTL7A, GATA1, SNHG20, TRPM3, WASHC3
